Organism: Homo sapiens
Source: Harmonizome dataset NIBR DRUG-seq U2OS MoA Box Gene Expression Profiles
Set type: drug perturbation
Association: gene-drug perturbation associations by differential expression of gene following drug perturbation
Measurement: gene expression by RNA-seq

Increased expression (3):
- C19orf33 (chromosome 19 open reading frame 33)
- RPS15 (ribosomal protein S15)
- RPS14 (ribosomal protein S14)

Decreased expression (6):
SMG1, ZNF740, PKIB, NIPBL, RAD21, ZNF703

Gene set: BC-56-CP81_0.01uM
Dose=0.01uM, Adefovir Dipivoxil (Novartis, 60871)
Link: https://pubchem.ncbi.nlm.nih.gov/compound/60871
